Gene list: Lack Autophagy Sorted Ilc2 GSE139573 1
Species: Mus musculus
Database: Enrichr library RNAseq Automatic GEO Signatures Mouse
Study: GSE139573
Set type: genes differentially expressed between conditions of a GEO RNA-seq study

Up-regulated or higher (250):
Il22, Slco5a1, Rnd1, Capn5, Il6, Sdcbp2, Pam16l, Pmepa1, Rps18, Usp36, Tcf20, Procr, Riox1, Esyt3, Rgcc, Vti1a, Ccr7, Asic3, Tnfrsf11a, Ahcyl, Taf7, Aff3, BC003965, Tubb2a, Rps15a-ps6,
Oxsm, Abcb6, Cyp1a1, Aldh3a1, Rpl22l1, Pir, Amd2, Hspa1b, Qtrt1, Zcchc2, Ube3d, Glrp1, Tnip3, Mix23, Rps13-ps1, Timm9, Zc3h12c, Rdh13, Skil, Tmem17, Magoh, Fxn, Ninj1, Med12l, St18,
Zfas1, Gnaz, Atf3, Ppfibp2, Gm19065, Coa7, Wdr74, Trmt112-ps2, Rps12l1, Mrps10, Zfp771, Col2a1, Timm10, Acot2, Coprs, Tiparp, Dusp8, Ptrh2, Plcd3, Gm20657, Milr1, Cxcr4, Gm15666, Mmp10, Crcp,
Ankrd9, Gimap5, Foxp3, Gm6166, Anpep, Tff1, Tigit, Ehf, Commd2, Cpd, Ildr1, Adrb2, Adrm1b, Gabarapl1, Nsa2, Vldlr, Mettl1, Ccdc57, BC035044, Slpi, Tmtc2, Rpl31, Lmo4, Grb10, Gm28438,
Clec7a, Gm7609, Rpl36-ps3, Fdx2, Plxdc1, Errfi1, Dnaaf5, Zeb2, Czib, Serpina3i, Zfp783, Hspa1a, Pecam1, Tnfsf8, Kif5c, Rps19bp1, Slc20a2, Cxcl16, Serpina3f, Orm2, Endov, Eci1, Cryaa, Gadd45b, 1110032F04Rik,
Cmss1, Trp53rka, Nr2c2ap, Gbe1, Rpl13a, Rpl12, Stxbp6, H2-T11-ps, Fbxo30, Plekhg1, Rpl10a, Il17rb, Dph3, Psmg3, Comtd1, Macrod2, Afp, Surf2, Adat2, Ccl25, Esr1, Ehd3, Mrpl54, Lad1, Pdzk1ip1,
Slc2a6, Lyrm4, Rpl38, Alkbh1, Nudt6, Cd83, Timmdc1, Atp1a1, Emp1, Tbcel, Gtf2h3, Rel, Nme2, Pus3, Cmtm7, Rbfox1, Acyp2, Alcam, Chdh, Rpp38, Gm12918, Slc15a3, Gtpbp6, Krt28, Dusp12,
Pus7l, Ydjc, Gm5900, Rpl27a, Mfsd2a, Mrpl45, Rsad1, Ndufaf5, Mrpl21, Mrpl47, Tgif1, Rims3, Nit2, Mtres1, Homer1, Trmo, Dus4l, Akt1s1, Pusl1, Rbfox2, Cox14, 2300009A05Rik, Ngdn, Slc25a33, Sms,
Ap4s1, Fsaf1, Ptrhd1, Acaca, Apol9b, Selenot, Cnksr2, Pdcd2l, Tpbg, Rpp14, Smarcd3, Pakap, Cox16, Sdhaf1, Utf1, Rgs2, Poglut1, Psmg4, Batf, Rpl37rt, GM28285, Klf4, Dctd, Cth, Rpl36a-ps2,
Jagn1, Prickle1, Dtx4, Uchl1, Ube2e2, Sorcs2, Chchd2l2, A630001G21Rik, Slc6a12, Spire1, Rpl36, Ftl1-ps1, Pdcd2, Cobl, Pex39, Fam220a, Amz1, Mettl4, Jcad, Aatf, Tmed1, St7, Fzd9, Ece2, Gm9797

Down-regulated or lower (250):
1110059E24Rik, 9930111J21Rik1, Abca2, Aco2, Adam9, Adamts6, Akap12, Alox5, Ampd3, Ankle1, Anks1, Arhgef17, Arsb, Atcay, Atosa, Atp2a3, Atp6v0d2, Atp8b2, Atp8b4, B3galnt1, B3gnt7, Baz2b, Bcl11b, Bub1, Ccdc102a,
Ccdc136, Ccdc69, Cchcr1, Ccr3, Ccsap, Cd38, Cd96, Cdc25b, Cdkn2a, Celf2, Cemip2, Cenpl, Cep192, Cep55, Chd9, Ckap2, Ckap2l, Ckap5, Clip2, Clip3, Cobll1, Col16a1, Col18a1, Colgalt2, Coro2a,
Coro2b, Csf2rb2, Ctnnbip1, Cysltr1, Dck, Dclk2, Ddias, Dip2a, Dock1, Dok4, Gpt, Dpy19l3, Dynlt1a, E2f2, Ebi3, Edil3, Efcab11, Ehhadh, Emid1, Emsy, Epsti1, Esco2, Etv6, Exoc3l, F2rl3,
Fam53b, Fbxl20, Fcer1a, Foxm1, Frmd4b, Galns, Galnt7, Gfra4, Glb1l, GM11168, Gm14434, Gm20431, GM42742, Gnai1, Gnpda1, Gpx7, Grb7, Grik2, Gsdme, Gtse1, Gvin3, Haao, Hectd3, Hook1, Hsd17b11,
Hsf2bp, Hyls1, Ifit2, Ifitm3, Ift70b, Il18bp, Iqsec1, Irf2bpl, Itga6, Jag2, Jak3, Jarid2, Kat2b, Kcna3, Kctd17, Kdm4c, Kif11, Kif13a, Kif18b, Kif22, Kif23, Kif4, Knl1, Lasp1, Lgals9,
Lpgat1, Lpp, Lrp12, Lrrc8c, Lta4h, Ltb4r1, Macroh2a2, Map2k5, Mapre2, Marchf9, Mast3, Matk, Mboat1, Mettl24, Micall2, Mta3, Myo9b, Ncapd2, Nhsl2, Nmur1, Nostrin, Notch2, Numa1, Nyap1, Oas1a,
Odf2, Osbpl6, Paqr4, Pear1, Per3, Phf2, Phlpp2, Pik3c2b, Pik3cg, Piwil2, Pja2, Pld1, Pld3, Plekhg2, Plekhh1, Plod3, Plxnc1, Pon3, Ppm1m, Ppp2r5d, Prkar2b, Prkcb, Prkd3, Cap1, Ptges,
Ptgir, Ptpn13, Rab11fip4, Rab15, Rad21, Rad51c, Radx, Rap1gap2, Rasa3, Rbl2, Rhbdf2, Rhobtb1, Ripk3, Rnf26, Rnf38, Cd36, Selenon, Septin8, Septin9, Setx, Sgce, Sh2d3c, Slc17a7, Slc41a3, Slc44a2,
Slc7a8, Slx1b, Snx9, Sorl1, Spo11, Add1, St3gal2, Stil, Stk26, Sytl2, Tbc1d1, Tbxa2r, Tfdp2, Tgfa, Tgfb1, Tgfb3, Thsd1, Tmem229b, Tmem260, Tnfrsf9, Tnfsf9, Tor3a, Tpcn1, Tpx2, Tram2,
Trappc9, Trim14, Trp53i11, Ttc38, Ttc7, Uaca, Unc13a, Unc13d, Vav3, Vmac, Was, Wdr90, Wipf1, Wnt11, Wrn, Wtip, Zfp148, Zfp39, Zfp606, Zfp9, Zfp968, Zmiz1, Zmym2, Zmym3, Zscan2
